Organism: Homo sapiens
Source: Harmonizome dataset LINCS L1000 CMAP Chemical Perturbation Consensus Signatures
Set type: small molecule perturbation
Association: gene-small molecule associations by differential expression of gene following small molecule perturbation
Measurement: gene expression by L1000 assay

Increased expression (188):
RBM6, SLC30A9, KCNK1, RTRAF, BAZ2B, TMEM33, IRS1, VCPKMT, NEAT1, CYTH3, NKTR, NOAZFP, HNRNPDL, UBASH3A, CRYZ, MAP4K5, MYC, C1orf56, RAB28, IVNS1ABP, POLR1F, IBTK, RASAL2, VGLL3, FAM149B1,
SPG11, PGGHG, RHOQ, RPL17, DMAC2L, SEH1L, CD55, RDH11, HPRT1, SIAH1, BBIP1, SOX4, BICD1, IRF4, GSDME, RPS14, TINF2, FAS, SPART, ODR4, RAB2A, TARS1, DMC1, TSPAN31, MGAT2,
SECISBP2, SLC19A2, CASP8, TMEM50A, LRP12, SCCPDH, POLI, SPAG16, CNIH3, DUSP4, SEMA3C, AOPEP, PRKRA, CTAGE9, ESF1, NAMPT, KIF14, ARID5B, TSC22D3, MCL1, AGFG1, NEDD9, TSFM, AMIGO2, UBXN2B,
GNG10, SNX24, ZC2HC1A, KATNBL1, S1PR1, ALG13, HDGFL3, MSL3, MATN2, ANAPC10, WARS2, MEX3C, SUCLG2, QKI, PLCB1, CHD9, PHKB, TIA1, SMAD4, BLTP1, EMC2, RUFY2, ZNF135, TMEFF1, ZC3H7A,
SF3B4, FHL2, IL15, ZNF768, RAB5A, ERO1A, TRIM22, MSANTD2, LDLR, MFAP5, SOS2, PELI2, MARCKS, TMEM260, L2HGDH, PRDX4, ECHDC1, SLAMF7, MECOM, LAMC2, TJP2, CALCA, TUSC3, SLC37A1, ZKSCAN7,
ZZZ3, CSGALNACT2, LMCD1, FNBP4, HNRNPA3, ZNF706, TJP1, UPF3B, FMNL1, EEA1, ZNF133, PDZD8, PADI3, ATP5PB, PPARG, UNC45A, CLASRP, RNF170, CD200, GPSM2, R3HDM2, BACH1, FKBP3, TUBGCP4, PTPN3,
TNFRSF14, THOC7, TMOD2, RBBP8, MOCS1, ANXA3, MYRF, GNPDA1, TSPAN3, ZNF236, RGS20, TSPAN14, NEMF, RPS27L, IARS1, MAGEH1, FBXO22, SNRPB2, TAB2, TM4SF1, PLXNB1, RHEBP1, AHCYL1, CLCC1, GUCY1A2,
RABGGTB, SUPT7L, FAM124B, SCNN1A, PCNX4, ANXA5, SMYD2, TRIB1, SP2, RBM7, CYREN, HIGD1A, RAB9A

Decreased expression (272):
FOXN3-AS2, PRPF6, DDX49, WRAP53, GLRA1, SOSTDC1, MYL1, AMOT, SNTA1, BLM, ECE2, PKMYT1, CTSW, HCRTR2, KIRREL1, OR2W1, YWHAH-AS1, TXN2, POU2F3, SGTA, CCL5, KCNH2, FOXE3, RAB26, CNP,
PPP6R3, MYL4, ZNF507, KCNK7, NEU3, FAM120C, AHDC1, HIVEP3, CNNM1, GALR3, HAUS5, CCNK, KCNJ14, CSTF2, OTUB1, ASCL3, PRAMEF10, NCAPH, RSPH14, KREMEN2, OGFR, ACTG2, MED9, KIF4A, LUZP4,
ATOH1, ZCWPW1, NPRL3, STAB2, RNF40, SRPK3, CAMK2B, GAL, FLAD1, TUBGCP2, PRODH, SRRD, ADAMTS12, MYBPH, CCDC88A, SENP5, ADTRP, LAMC3, GSK3A, RFWD3, RECQL4, MNX1, DSCR4, ERCC6L, SEC14L4,
PPP2R5D, ARHGAP25, GRIA4, SMAD5-AS1, LMAN2L, CHST10, FGF14, CHMP1A, HCRT, SLC9A1, HOXC11, TPD52L2, SPECC1L, GABRB1, FSHR, SAFB2, KCNK12, CRKL, CSF1R, CENPA, GRIN2C, ADRM1, GYPA, BCL7A, POU1F1,
DCTN5, NOC2L, ARHGEF4, GAK, UBAC1, PRR5, TYW1, WNT16, NCAPD2, DGKQ, KCTD2, ATP12A, C1orf35, FAM90A1, MAGEB2, NUBP2, ARVCF, KCNV2, PLA2G2E, SUGP1, HSPBP1, RPA2, WDR70, RPUSD2, WAS,
ZBTB24, CD300C, HTR5A, CORO1B, POLE, REG1A, MAPK11, ABHD17A, LINC00939, CEBPA, TUBB4B, SP140L, KPNA6, PRR14L, NRBP1, RPL13P5, TERF2IP, TEX41, CCNF, USP18, GNAZ, KCNE1, SHQ1, UBE2O, GIP,
HCRTR1, MT3, EMC1, REEP4, KRT85, RNASE3, PIAS4, NCAPH2, GTF3C4, TEX15, YTHDF1, IFT46, SPHK1, CA5A, CCHCR1, EPX, CSNK2A2, B3GALT5, FANCC, ADM2, PRDM12, LINC00623, ZNF335, CXXC1, FSD1,
SCNM1, CADM3, IGSF1, SNX6, AGRP, MC5R, CYP27A1, CRYBA1, XKR8, NUDT1, GDF9, GPR25, IFNA7, DHTKD1, COX8A, NUDT7, DBP, FBXW10B, TMEM51, INA, RNF2, IPPK, INTS1, VWA5A, NXPH4,
FLT3, SMPD2, BAZ1B, IFIT1, SLC29A3, CA7, GDNF, PIGQ, AP2M1, DDX27, NECAP2, SPOCK2, KCNC4, SF3A2, EYA4, RPS28, RHPN1-AS1, CPNE7, SSX2IP, MCHR1, EPCIP, SDHAF1, KIF20B, APBB1, IPO13,
UBE2L3, INTS5, CNR2, UGT2A3, GID8, IGF2BP1, CLTCL1, RALY, PIERCE1, DDI2, CDC27, SULT4A1, ISL1, MAPK10, MVB12B, NTNG1, GTF2A1, TAB1, ZNF280A, RNF123, SNRNP25, ADCY2, NOSIP, ADIPOR2, ABCB8,
ANAPC2, PDK2, KCNN3, DPF3, TTI2, CNOT9, REG1B, H2BC3, RBM14, TRPM3, SZRD1, ATP6V0C, EDF1, ABCC8, ZNF205-AS1, CD101, FGFR4, A1CF, QSOX1, RRH, SF3B4, KEL

Gene set: BRD-K98190019
